Organism: Homo sapiens
Source: Enrichr library LINCS L1000 Chem Pert
Set type: genes differentially expressed after treatment with a drug or compound
Resource: https://clue.io/

Up-regulated or higher (35):
LHCGR, CBFA2T2, SMNDC1, GMFB, KBTBD11, PKIG, DSG2, CUL4B, PWP1, CFAP45, ZNF148, CIZ1, ITCH, NEU2, ARHGAP22, ZXDC, GZMK, ATP2B2, SKIC2, BATF, IL6ST, FBXO9, ZXDB, INPP5B, CFAP68,
PRAME, DOCK2, AQP1, ARHGAP19, APOE, CIB2, CACNA1I, CLTA, NAXD, NOTCH1

Down-regulated or lower (26):
ATXN7L1, CASP10, AMACR, ABHD5, EIF4EBP1, ANKRD2, ACSBG1, ALDH9A1, CALM1, CPNE6, CHD1L, TERF2IP, CTNND1, GABBR1, ACOX1, ARHGAP35, ARHGAP15, RETREG2, GYG2, PDE4DIP, ACOT7, ASMT, CAPN10, NUCB2, MROH9,
CTTN

Set: CPC006 VCAP 6H-rosiglitazone hydrochloride-80.0
